Increased/decreased fitness in BY4743, Synthetic complete media
Saccharomyces cerevisiae, BioGRID ORCS

Repression of hit genes results in increased (positive logFC) or decreased (negative logFC) fitness

Cells: BY4743 (Saccharomyces cerevisiae)
Setup: Timecourse, 25 Generations, Synthetic complete media
Phenotype: cell proliferation
Library: S. cerevisiae CRISPRi targeted library (Patil, 2021) (CRISPRi, inhibition, dCas9-Mxi repressor domain)
Format: Pool, positive and negative selection
Genes scored: 289
Analysis: EdgeR
Study: Gutmann F (2021), PMID 33568224

Hits (42):
- IPL1 (aurora kinase): Log2FC -3.21
- HRR25 (serine/threonine protein kinase HRR25): Log2FC -2.7
- HSF1 (stress-responsive transcription factor HSF1): Log2FC -2.43
- SPT15 (TATA-binding protein): Log2FC -2.19
- CLA4 (serine/threonine protein kinase CLA4): Log2FC -2.05
- CDC5 (polo kinase CDC5): Log2FC -1.86
- CBF1 (Cbf1p): Log2FC -1.77
- SFP1 (zinc-coordinating transcription factor SFP1): Log2FC -1.68
- RTG3 (Rtg3p): Log2FC -1.68
- TEA1 (Tea1p): Log2FC -1.54
- CEP3 (Cep3p): Log2FC -1.35
- CDC7 (serine/threonine protein kinase CDC7): Log2FC -1.34
- FPK1 (serine/threonine protein kinase FPK1): Log2FC -1.33
- ACE2 (DNA-binding transcription factor ACE2): Log2FC -1.33
- TOR1 (phosphatidylinositol kinase-related protein kinase TOR1): Log2FC -1.29
- SCH9 (serine/threonine protein kinase SCH9): Log2FC -1.26
- RAD53 (serine/threonine/tyrosine protein kinase RAD53): Log2FC -1.25
- NHP6B (high-mobility group nucleosome-binding protein): Log2FC -1.18
- TBF1 (Tbf1p): Log2FC -1.17
- TDA1 (protein kinase TDA1): Log2FC -1
- GCN4 (amino acid starvation-responsive transcription factor GCN4): Log2FC -0.992
- NRG1 (transcriptional regulator NRG1): Log2FC -0.94
- SOK2 (Sok2p): Log2FC -0.932
- FHL1 (Fhl1p): Log2FC -0.931
- REB1 (DNA-binding protein REB1): Log2FC -0.892
- ELM1 (serine/threonine protein kinase ELM1): Log2FC -0.869
- STB3 (Stb3p): Log2FC -0.835
- MPS1 (serine/threonine/tyrosine protein kinase MPS1): Log2FC -0.765
- HCM1 (Hcm1p): Log2FC -0.745
- LYS14 (Lys14p): Log2FC -0.734
- AFT1 (DNA-binding transcription factor AFT1): Log2FC -0.676
- STP1 (Stp1p): Log2FC -0.659
- GCR1 (transcription regulator GCR1): Log2FC -0.656
- YPK1 (serine/threonine protein kinase YPK1): Log2FC -0.627
- KIN28 (TFIIH complex serine/threonine-protein kinase subunit KIN28): Log2FC -0.554
- SKY1 (serine/threonine protein kinase SKY1): Log2FC -0.53
- CAK1 (cyclin-dependent protein kinase-activating kinase CAK1): Log2FC -0.523
- FYV5 (Fyv5p): Log2FC -0.522
- KKQ8 (putative serine/threonine protein kinase KKQ8): Log2FC -0.481
- RME1 (Rme1p): Log2FC 0.561
- RIM11 (serine/threonine protein kinase RIM11): Log2FC 0.712
- HAP1 (Hap1p): Log2FC 1.04
